# CPC004 HCC515 24H-BRD-K67847053 (guanabenz acetate)-10.0

Organism: Homo sapiens
Source: Enrichr library LINCS L1000 Chem Pert
Set type: genes differentially expressed after treatment with a drug or compound
Resource: https://clue.io/

Up-regulated or higher (107):
ABCB6, ABHD6, ACTL7A, ADAP1, ADGRG1, ALG12, ALOX5AP, APOBEC3G, ARG1, ARHGAP19, ARHGAP22, ARSD, ASB8, ATP6V0E1, BCL7C, BTF3P11, C1QA, C2CD5, CCKAR, CCND2, CDKN2A, CPSF4, CRBN, CREB1, CTRB2,
DBI, DECR2, DYNC1LI2, EGFR, EI24, EIF4G3, EPS8, EZH2, FAM234B, FBXO7, FUBP1, GALNT10, GGCX, GNL3L, GNRHR, GRK6, HAB1, HIC2, HTR5A, IDUA, IGHM, IL16, IL6ST, IMPG1, INF2,
ING1, INO80B, INTS9, IPO7, ITGA4, ITPR1, KATNA1, KCNK5, KLHL9, KRT31, LHX2, LOC100508797, MAN2B1, MYCBP2, NCR1, NPBWR2, NPRL3, NQO2, NREP, NRP2, OGT, OR10J1, ORC1, OSBPL7, PAIP1,
PEBP1, PER2, PGAM1, PMP22, PNP, POLR2I, POU4F2, POU4F3, PPFIA1, PPP1CA, PPP1R7, PPP2R5D, PRNP, PRPF18, RARB, RPL23AP7, SOS2, SPICE1, ST3GAL6, ST6GAL1, STUM, TCTN1, TGFB3, TJAP1, TXNRD1,
WASHC3, YME1L1, ZCCHC24, ZKSCAN4, ZNF768, ZWILCH, ZWINT

Down-regulated or lower (48):
- FKBP8 (FKBP prolyl isomerase 8)
- EXO5 (exonuclease 5)
- DCHS1 (dachsous cadherin-related 1)
- EHD1 (EH domain containing 1)
- BCAT1 (branched chain amino acid transaminase 1)
- ASIC3 (acid sensing ion channel subunit 3)
- AVEN (apoptosis and caspase activation inhibitor)
- ARHGAP32 (Rho GTPase activating protein 32)
- DKC1 (dyskerin pseudouridine synthase 1)
- ALDH4A1 (aldehyde dehydrogenase 4 family member A1)
- DNAAF2 (dynein axonemal assembly factor 2)
- DPYD (dihydropyrimidine dehydrogenase)
- ACO2 (aconitase 2)
- FNDC4 (fibronectin type III domain containing 4)
- CCDC33 (coiled-coil domain containing 33)
- CNOT4 (CCR4-NOT transcription complex subunit 4)
- CLEC7A (C-type lectin domain containing 7A)
- IDH2 (isocitrate dehydrogenase (NADP(+)) 2)
- AIMP2 (aminoacyl tRNA synthetase complex interacting multifunctional protein 2)
- ARFRP1 (ARF related protein 1)
- HHEX (hematopoietically expressed homeobox)
- F11R (F11 receptor)
- HBB (hemoglobin subunit beta)
- ZYX (zyxin)
- CEACAM3 (CEA cell adhesion molecule 3)
- NOX4 (NADPH oxidase 4)
- ERN1 (endoplasmic reticulum to nucleus signaling 1)
- GATA3 (GATA binding protein 3)
- CHRNA6 (cholinergic receptor nicotinic alpha 6 subunit)
- CASP10 (caspase 10)
- ICAM1 (intercellular adhesion molecule 1)
- AP1M2 (adaptor related protein complex 1 subunit mu 2)
- ZNF783 (zinc finger protein 783)
- DOP1A (DOP1 leucine zipper like protein A)
- ZNHIT6 (zinc finger HIT-type containing 6)
- CEP72 (centrosomal protein 72)
- DKK3 (dickkopf Wnt signaling pathway inhibitor 3)
- CALU (calumenin)
- ZNF79 (zinc finger protein 79)
- BAHCC1 (BAH domain and coiled-coil containing 1)
- ARHGAP33 (Rho GTPase activating protein 33)
- ZSCAN12 (zinc finger and SCAN domain containing 12)
- AKR1C1 (aldo-keto reductase family 1 member C1)
- ZNHIT2 (zinc finger HIT-type containing 2)
- DDX5 (DEAD-box helicase 5)
- PPP1R17 (protein phosphatase 1 regulatory subunit 17)
- C8A (complement C8 alpha chain)
- EIF5A (eukaryotic translation initiation factor 5A)
